Organism: Homo sapiens
Source: Enrichr library RNAseq Automatic GEO Signatures Human
Set type: genes differentially expressed between conditions of a GEO RNA-seq study

Up-regulated or higher (250):
SERPINB5, USP4, ANXA2, CAPZA2, SKP1, IDH1, PEX13, COPS2, PSMB4, ATL3, TMEM64, RAB9A, FERMT2, RARS1, HOMER2, FBXW10, EDN1, ARPIN-AP3S2, GET4, SETX, RALA, ZC3H14, MIGA1, ABHD5, PFDN5,
UBD, RASA2, USP25, CAV2, IFIT1, KRT17, ATG4A, PLEKHA1, PTPRR, OAS1, PLS1, CTSC, YME1L1, CHMP5, MTM1, NRBP1, BIRC3, GABRG3, GNG12, SEC23A, LIMS1, RNASEK-C17orf49, DKK1, EDF1, VGLL3,
LIG4, SLC39A8, LAP3, ZRANB1, FOLR1, EPSTI1, MSMO1, UBE2SP2, LDHAL6B, VAPB, CPNE3, UBE2E1, BLZF1, DEPDC7, PARP9, CCNYL1, CASP7, STK38L, SDR16C5, B3GNT2, ZNF24, OLR1, CYP51A1, PMEPA1, RSAD2,
LPL, SAR1A, CCDC112, FBXW10B, EPS15, KLHL28, SLC25A4, TRIM16, IL18, SCFD1, TPT1, ARPC5, TRUB1, C10orf105, MAP4K3, PRPF3, RPL17-C18orf32, PHLDB2, TFRC, RPSAP13, SLC35A3, STEAP4, SLCO1B7, LRP11, SERPINB3,
WWP1, ETFA, ZNF525, UFM1, RRP36, CAP1, CMKLR2, ABHD17B, GLUD1, MMP7, VPS4B, MATCAP2, ETV7, ANXA3, RAPH1, RP11-371A22.1, SGK3, ZNF28, ACTBL2, ACAT2, CIAO1, ISG15, DNAJB9, SCAMP1, UBL3,
GPHRB, RP11-507K12.1, TPM4, BRWD1, ZNF468, IQCB1, TNFAIP8, RP11-466H18.1, GALNT1, COMMD2, DUXAP8, EIF3D, TWF1, EPB41L5, PLS3, SCP2, FGFBP1, KIF26A, USP18, JKAMP, HPSE, OSGIN2, MFSD8, POF1B, KRT16,
CXCL11, AC006011.4, TP53I3, NPB, NT5C3A, MYL6, DUSP14, TIMMDC1, FBXL5, RAET1L, ATP6V0E1, YAF2, A2ML1, TMEM265, TAS2R31, SLC30A4, SELENOS, MATN2, GOLGA5, RPL23AP42, BRAP, RASEF, ABRACL, MX1, ATP6V1G1,
GATM, ANXA7, LRMDA, MYL12A, DYNLT3, RAMAC, METTL15, IFI44, TMPRSS13, GALM, CCN1, RP11-15H20.8, CCDC126, SHLD3, CTSV, ADH6, SNX4, TSNAX, HACD2, MED6, SPTSSB, CCDC68, STX12, ANXA1, IDI1,
ATP2C1, SKIL, RP11-651P23.4, BCAP29, CALHM5, POLR3C, DCBLD1, COQ10B, UEVLD, GTPBP8, REEP3, RNFT1, ZBTB11, MAGT1, IFI27, WASHC4, ADGRG6, HERC5, NEK7, RP11-586D19.1, TRHDE, RP11-2I17.1, MAP3K19, EHBP1, MATN3,
HSH2D, EBP, UHRF2, HIKESHI, NGLY1, TRAM1, SPTLC1P1, SANBR, FYTTD1, GTF2H1, GNG10, TBK1, LACTB2, UBE2J1, C1orf53, CFAP20, SLC71A1, PIK3CA, SQOR, COPB1, PRR15L, LAMTOR3, ANKRD49, ATP6V1E1, ARHGAP42

Down-regulated or lower (250):
HNRNPA1, ZER1, TP53, CYB5R3, LRP1, TMEM94, INTS1, EML2, LRP5, ABR, PI4KA, CASTOR2, IGF1R, DLGAP4, RALGAPA2, ANKRD13B, GBF1, BCL2L2, SIK2, AKT1S1, SVIL, EPB41L1, SIK3, TMEM184B, EPAS1,
TRAF7, CDK18, SLC44A2, CNOT12, LRP10, SULF2, GGA3, PEG10, PPP1R13L, LGALS3BP, SNRNP70, HNRNPUL1, MAP1S, BAIAP2, RNF214, AP2A2, CIC, RELA, SH3BGRL3, NAA60, SAMD4B, CLASP1, MEGF8, CLPTM1, PIAS3,
PHF10, SELENON, SREBF2, ARAP1, PHC1, PCDHGC3, WWOX, TLN1, ZMYND8, NHS, TAPBP, UBE3B, SLC38A10, JUND, INPP5D, MSRA, ATXN1, MARK4, MAP4, XYLT2, SMARCC2, SRRM2, LMX1B, CDC25B, NPIPB6,
LAMB3, LTBP2, GTF3C1, TPCN1, KIRREL1, BACE1, ACIN1, MLLT1, ARHGAP1, TSC2, PTPRS, RTL10, STXBP2, RTL8A, INTS3, NFKB2, CLSTN1, ZNF609, BRD8, FLNA, TIMP3, WBP2, G6PD, MARK2, PXDN,
NRGN, CIZ1, ZFAND3, PML, MKNK2, NRDC, PLPPR2, SRSF4, MYH9, R3HDM2, PIP5K1C, BSG, TMTC2, PRAG1, GIT1, SRGAP3, GRAMD1A, TMEM39B, HSF1, MOB3A, FXYD5, TOB2, OR7E38P, NUMB, LTBR,
PRRC2B, HUWE1, RPLP1, BHLHE40, PIGT, SEPTIN9, ZFPL1, SCNN1A, GRN, ANPEP, STEAP3, RRBP1, ATG4B, SHB, TNS3, PTDSS2, TSKU, KDM3B, RAC2, MAN2B2, PLXNB1, RHBDD2, CCZ1, VPS53, CTB-50L17.10,
LCMT1, PIGO, FASN, WWP2, CDH13, RP11-544M22.13, MED16, PPP1CC, SHKBP1, RAB11FIP3, PPP2R1A, H1-10, PRSS8, KLHL29, PCNT, LSR, MYO18A, RXRA, CUL9, TM9SF4, DLG5, SEMA4B, TNRC18, PLEKHG1, FOXN3,
SLC2A4RG, FAT2, KDM5C, SREBF1, MINK1, TBC1D17, KDELR1, ATP6V0C, UBE4B, PLXNA1, MAVS, SLC25A23, SKIC2, SH3RF2, SCAMP2, LAMC1, ERF, FHIT, VPS41, BAG6, APOBEC3C, MARF1, RASSF5, RTL8C, WDR6,
HIPK2, ACTN1, UNC5B, ATG2A, ATP13A2, KDM2A, TBC1D22A, ANTXR1, EPN1, CUX1, MLLT6, POLM, DDR1, LDLRAD3, BAZ2A, HNRNPA1L3, PYGO2, AFF1, PIK3R2, EIF2AK4, BCKDK, AGPAT1, GTF2IP4, SEMA3F, CPT1A,
RNF44, ZNF629, USP11, PTPRU, USP22, GLG1, PABPN1, HPCAL1, FAM110A, CCZ1B, POR, SERINC2, PPP1R10, SH3PXD2A, PRKCSH, EHD2, AP2A1, ANXA11, HK1, DPYSL2, GSDME, MARVELD1, TRAM2, FADS2, WDTC1

Gene list: Selective Non-Coding Rnas Model GSE98393 1
Study: GSE98393
